# CPC014 HCC515 6H-hy-50898-10.0

Organism: Homo sapiens
Source: Enrichr library LINCS L1000 Chem Pert
Set type: genes differentially expressed after treatment with a drug or compound
Resource: https://clue.io/

Up-regulated or higher (30):
ABR, ACTB, ADI1, AGPAT5, APOA1, ARL6IP4, ASCL1, BECN1, BRD3OS, CBLL1, CDH6, CRB1, CYB5R2, DNAH3, DSN1, DTL, EMX1, EPS8, EYA2, FAM222B, FZD2, GLRX, GNG5, GOLGA1, IL13RA1,
INHBA, KIR3DX1, NPM1, NPM3, TJP1

Down-regulated or lower (63):
SLC26A1 CYLD CYP3A43 AMACR KAT8 ATXN2L CARMIL1 APEH ZNF862 BHLHE40 EMC7 DICER1 AKR1B1 ZNHIT2 ZSCAN12 ABCA6 NALF2 ZNF79 PRPF18 ZNHIT3 NALF1 SOX11 ATP6V1D ABCA5 CEP76
ATP2C1 AQP1 CACNB1 HDAC6 SH3BP5 EDDM3B GGCX OPRM1 RREB1 UBE2L6 CLN8 ASMT REEP4 ZNHIT6 MTHFD2 RPA1 PPP1R14B FAM149B1 HNRNPAB FAM153A AURKA ARHGAP19 HOMER2 NPEPL1 NUBP2
ATP6V1C1 ADAMTS7 ATXN7L1 CDV3 PFKL ARHGAP22 PPP2R5D CA4 CTSD SLC2A6 C10orf95 AQP8 ZNF783
